Gene list: CPC012 MCF7 24H-BRD-K51791390-10.0
Species: Homo sapiens
Database: Enrichr library LINCS L1000 Chem Pert
Set type: genes differentially expressed after treatment with a drug or compound
Resource: https://clue.io/

Up-regulated or higher (110):
- DICER1 (dicer 1, ribonuclease III)
- ANK1 (ankyrin 1)
- DEFB1 (defensin beta 1)
- REEP4 (receptor accessory protein 4)
- LAMP2 (lysosome associated membrane protein 2)
- SIGLEC8 (sialic acid binding Ig like lectin 8)
- CARMIL1 (capping protein regulator and myosin 1 linker 1)
- IL1R2 (interleukin 1 receptor type 2)
- PLSCR2 (phospholipid scramblase 2)
- ALOX5AP (arachidonate 5-lipoxygenase activating protein)
- NPTN (neuroplastin)
- MISP (mitotic spindle positioning)
- CRYGC (crystallin gamma C)
- CASKIN2 (CASK interacting protein 2)
- GFAP (glial fibrillary acidic protein)
- GHR (growth hormone receptor)
- CNDP2 (carnosine dipeptidase 2)
- MFNG (MFNG O-fucosylpeptide 3-beta-N-acetylglucosaminyltransferase)
- HOXB8 (homeobox B8)
- C1QB (complement C1q B chain)
- AK2 (adenylate kinase 2)
- COPS7B (COP9 signalosome subunit 7B)
- ENSA (endosulfine alpha)
- IFI44L (interferon induced protein 44 like)
- PLS1 (plastin 1)
- CFH (complement factor H)
- IGF2R (insulin like growth factor 2 receptor)
- ATP6V0E1 (ATPase H+ transporting V0 subunit e1)
- CAPN10 (calpain 10)
- BHLHE40 (basic helix-loop-helix family member e40)
- SLC29A1 (solute carrier family 29 member 1 (Augustine blood group))
- CALM1 (calmodulin 1)
- CEP68 (centrosomal protein 68)
- ATP6V0A1 (ATPase H+ transporting V0 subunit a1)
- DDX31 (DEAD-box helicase 31)
- NR0B2 (nuclear receptor subfamily 0 group B member 2)
- KCNQ2 (potassium voltage-gated channel subfamily Q member 2)
- ZXDC (ZXD family zinc finger C)
- PRAMEF11 (PRAME family member 11)
- PLXNA1 (plexin A1)
- H2AX (H2A.X variant histone)
- DAPK1 (death associated protein kinase 1)
- CLU (clusterin)
- MIA2 (MIA SH3 domain ER export factor 2)
- ADAR (adenosine deaminase RNA specific)
- AKT3 (AKT serine/threonine kinase 3)
- KDM4C (lysine demethylase 4C)
- BMAL1 (basic helix-loop-helix ARNT like 1)
- PROM1 (prominin 1)
- XK (X-linked Kx blood group antigen, Kell and VPS13A binding protein)
- KAT8 (lysine acetyltransferase 8)
- ZXDB (zinc finger X-linked duplicated B)
- PKLR (pyruvate kinase L/R)
- NR0B1 (nuclear receptor subfamily 0 group B member 1)
- ESR1 (estrogen receptor 1)
- NALF2 (NALCN channel auxiliary factor 2)
- INVS (inversin)
- BCR (BCR activator of RhoGEF and GTPase)
- CEP85 (centrosomal protein 85)
- IDUA (alpha-L-iduronidase)
- RPL18 (ribosomal protein L18)
- PTPRC (protein tyrosine phosphatase receptor type C)
- DPY19L2P2 (DPY19L2 pseudogene 2)
- DENR (density regulated re-initiation and release factor)
- SNX6 (sorting nexin 6)
- GTPBP8 (GTP binding protein 8)
- ADA (adenosine deaminase)
- ABI2 (abl interactor 2)
- CAPRIN1 (cell cycle associated protein 1)
- RNF34 (ring finger protein 34)
- EPHX2 (epoxide hydrolase 2)
- CCDC144A (coiled-coil domain containing 144A)
- CDC20 (cell division cycle 20)
- ATXN2L (ataxin 2 like)
- PPP2R5D (protein phosphatase 2 regulatory subunit B'delta)
- TBC1D9 (TBC1 domain family member 9)
- GAPDH (glyceraldehyde-3-phosphate dehydrogenase)
- IPO7 (importin 7)
- IL27RA (interleukin 27 receptor subunit alpha)
- GYS1 (glycogen synthase 1)
- PTK2B (protein tyrosine kinase 2 beta)
- CRYGB (crystallin gamma B)
- CD40 (CD40 molecule)
- NEU2 (neuraminidase 2)
- DKFZP434A062 (uncharacterized LOC26102)
- TDRD3 (tudor domain containing 3)
- PLXDC1 (plexin domain containing 1)
- IL16 (interleukin 16)
- ITGB5 (integrin subunit beta 5)
- APEH (acylaminoacyl-peptide hydrolase)
- ADCYAP1 (adenylate cyclase activating polypeptide 1)
- FERMT2 (FERM domain containing kindlin 2)
- SPINK2 (serine peptidase inhibitor Kazal type 2)
- ABCF2 (ATP binding cassette subfamily F member 2)
- IKZF4 (IKAROS family zinc finger 4)
- ID4 (inhibitor of DNA binding 4)
- TM4SF1 (transmembrane 4 L six family member 1)
- SPICE1 (spindle and centriole associated protein 1)
- HNRNPD (heterogeneous nuclear ribonucleoprotein D)
- AKR1C3 (aldo-keto reductase family 1 member C3)
- KNOP1 (lysine rich nucleolar protein 1)
- DLEC1 (DLEC1 cilia and flagella associated protein)
- ADK (adenosine kinase)
- AOX1 (aldehyde oxidase 1)
- CEP290 (centrosomal protein 290)
- USP14 (ubiquitin specific peptidase 14)
- IL22RA1 (interleukin 22 receptor subunit alpha 1)
- ADH5 (alcohol dehydrogenase 5 (class III), chi polypeptide)
- KAZALD1 (Kazal type serine peptidase inhibitor domain 1)
- CLN5 (CLN5 lysosomal BMP synthase)

Down-regulated or lower (34):
- ADAM3A (ADAM metallopeptidase domain 3A (pseudogene))
- APOC4 (apolipoprotein C4)
- ARRB2 (arrestin beta 2)
- ASGR1 (asialoglycoprotein receptor 1)
- ASGR2 (asialoglycoprotein receptor 2)
- ASH1L (ASH1 like histone lysine methyltransferase)
- ATF6 (activating transcription factor 6)
- ATP6V0A2 (ATPase H+ transporting V0 subunit a2)
- BECN1 (beclin 1)
- C6orf62 (chromosome 6 open reading frame 62)
- C9 (complement C9)
- CACNA1E (calcium voltage-gated channel subunit alpha1 E)
- CCNC (cyclin C)
- CD55 (CD55 molecule (Cromer blood group))
- CHML (CHM like Rab escort protein)
- CSNK1D (casein kinase 1 delta)
- DDX19A (DEAD-box helicase 19A)
- DEGS1 (delta 4-desaturase, sphingolipid 1)
- DIPK2B (divergent protein kinase domain 2B)
- EED (embryonic ectoderm development)
- FLJ11292
- GABRA4 (gamma-aminobutyric acid type A receptor subunit alpha4)
- ISL1 (ISL LIM homeobox 1)
- JMJD6 (jumonji domain containing 6, arginine demethylase and lysine hydroxylase)
- LINC00588 (long independently transcribed non-coding RNA 588)
- OPLAH (5-oxoprolinase, ATP-hydrolysing)
- PKIG (cAMP-dependent protein kinase inhibitor gamma)
- RPS6 (ribosomal protein S6)
- SESN1 (sestrin 1)
- STAT5B (signal transducer and activator of transcription 5B)
- TGFBR2 (transforming growth factor beta receptor 2)
- TIMM17B (translocase of inner mitochondrial membrane 17B)
- TUBB6 (tubulin beta 6 class V)
- ZSCAN12 (zinc finger and SCAN domain containing 12)
